# BRD-K14609189_3-(5-{[3-(4-methoxy-2-methylphenyl)-1-phenyl-1H-pyrazol-4-yl]methylene}-4-oxo-2-thioxo-1,3-thiazolidin-3-yl)propanoic acid_PC3_24.0_h_10.0_um

Organism: Homo sapiens
Source: Harmonizome dataset LINCS L1000 CMAP Signatures of Differentially Expressed Genes for Small Molecules
Set type: small molecule perturbation
Association: gene-small molecule associations by differential expression of gene following small molecule perturbation
Measurement: gene expression by L1000 assay

Increased expression (17):
ACTA1, AGL, AKR1C1, AKR1C2, BCAT1, CD24, CD9, CEP57, FHL1, IPO13, MYL2, PCK1, SFN, SULF1, TPM1, TPM2, VEGFA

Decreased expression (9):
1060P11.3, ALDH1A1, CLEC2B, DHRS2, DUSP4, HOXA10, LGALS3, NRN1, RGS2
